# FXYD2

Organism: Homo sapiens
Source: Harmonizome dataset LINCS L1000 CMAP CRISPR Knockout Consensus Signatures
Set type: gene perturbation
Association: gene-gene associations by differential expression of gene A following perturbation of gene B
Measurement: gene expression by L1000 assay

FXYD domain containing ion transport regulator 2. This gene encodes a member of the FXYD family of transmembrane proteins. This particular protein encodes the sodium/potassium-transporting ATPase subunit gamma. Mutations in this gene have been associated with Renal Hypomagnesemia-2. Alternatively spliced transcript variants have been described. Read-through transcripts have been observed between this locus and the upstream FXYD domain-containing ion transport regulator 6 (FXYD6, GeneID 53826) locus.[provided by RefSeq, Feb 2011] (NCBI Entrez Gene Database, 486)

Increased expression (250):
ZNF589, SFRP1, RPS4Y1, IGFBP5, GNAS, ACTC1, SIRT3, TFF3, MEF2C, NPY1R, AKR1C2, TNNC1, MGP, ADGRL2, AGR2, EIF1AY, SPINK1, PTN, KDM5D, EIF5B, IGF1, SRPX, PTGIS, NPY, OGN,
TPBG, HSD17B2, APOD, PMEPA1, CALCA, C1R, LAMP5, CAPN6, PPP1R16B, ADCY1, THBS4, PCP4, ITM2A, GOLGA8A, FGF13, NEFH, IGFBP6, ATP8A1, FILIP1L, SERPINF1, AKR1C1, KLHL41, DPYSL3, CALB1, TIMP1,
ECM1, NFKBIE, CKM, DES, MGLL, NCAPD3, CHGB, PHLDA1, PIN1, CD320, LGR4, NNMT, PDGFC, PDLIM5, ID1, ZW10, MYL1, TMSB15A, NES, SLIT2, ANXA5, AKAP7, SORBS1, ACTA1, NEAT1,
MYH11, ATP2A2, POLDIP2, GRIA2, TTN, IRS1, ELK3, SLN, CTPS1, LOC283683, COL14A1, IRAK1, PPIC, ZBTB16, PWP1, TIMM13, LRIG1, BST2, MYOT, CDO1, BCHE, PLAAT3, C9, PTCH1, SLC38A1,
MTF2, CXCR4, CBS, TFDP1, PPL, ZNF532, JAM2, ABCA8, DEPTOR, RET, PPP1R14B, MKNK2, AKAP8L, RHOBTB3, MYL2, LMO3, ABCB6, TCF4, ZFPM2, AREG, AMPH, PDGFD, SETBP1, HMGB3, MZT2A,
KCNN2, TSC22D2, HSPB8, SYT1, OLFML3, RTL8C, THSD7A, PDE10A, JADE2, C3, CCND1, MAPKAPK5, MPRIP, HOXC6, THYN1, CSRP3, CA3, SC5D, RHBDF1, PPP1CA, CD81, TUBB2B, TAOK3, LUM, HNRNPM,
CERK, PHACTR2, FXYD1, PLA2G2A, TBC1D16, SPON2, PLD3, ASPN, CRP, ZMIZ1, ZNF512B, CD200, FADS3, SOX4, PGBD5, GSTP1, NID1, TSPYL5, TDG, COL15A1, TPM3, CCL21, SEMA3C, HOPX, ADO,
PCLAF, ABCB1, SLC75A1, ZCCHC24, RHOBTB2, CDC20, TECR, FSTL1, TGFBI, HNRNPA2B1, LY6E, MMP2, NME3, APOB, PBX1, RAMP1, AP3D1, SUV39H1, FN1, ALDH1A3, SNAP25, HTR2B, TGFBR3, MYBPC1, ISLR,
PBX3, GREB1, CILP, DCLK1, CIAPIN1, MET, GGCT, PPP2R1B, NKX2-1, CADM1, KCNB1, LSM5, TNC, CEACAM5, TENM3, RB1, SIM2, FAM50A, KCNAB1, ENO3, NCOR2, PLP1, DKK3, MYL6B, POLR3E,
KDM2A, CIT, LAMP1, FGL1, C7, MAF, CST3, STUB1, EHHADH, TNNI2, GARS1, CPE, ESR1, DCX, MT1M, GRHPR, LDB3, ARL6IP4, DCPS, C14orf132, PLXND1, MPPED2, HLA-DMA, MYL11, POLR2L

Decreased expression (250):
LTF, S100A9, XIC, S100A8, CSTA, MGAM, LCN2, HBB, S100A12, DEFA4, CASP10, H1-2, ADD3, RASGRP1, LYZ, LGALS2, MNDA, ANXA3, ARNT2, CA2, BPI, APOBEC3A, EHF, GPRC5A, FCN1,
H2AC6, PAK1, CEACAM8, ATF3, CTNNAL1, RHOB, EVI2A, NQO1, CRISP3, PRKACB, WFDC2, SLAMF7, BBOX1, CXCL8, TNFSF10, LGALS13, CHI3L1, APOBEC3B, TSC22D1, SLC4A4, CXCL1, CYBB, CDKN1B, ADM, FCGBP,
NVL, CXADR, PPBP, STEAP1, KCNJ15, IL7R, SLC22A4, CD48, CEMIP, TPM4, FAM171A1, MICB, CLC, ELANE, PLA2G4A, EAPP, C5AR1, TFRC, PTP4A1, ADI1, CST7, CLEC7A, BAMBI, ZNF395, AQP3,
RAB32, LY75, CLNS1A, PRR7, F2RL1, MMP8, CETN2, GCA, GIMAP4, S100P, HSPA2, BCL2A1, ARG1, CD9, CLEC5A, CPA3, CAMP, H2BC5, TMC5, VTCN1, DMTF1, MMP9, FOXC1, CTSS, KRT15,
ZNF467, MXI1, PRG2, GZMA, CES1, CSF2RB, PRTN3, FYB1, JOSD1, AAMDC, COL4A5, BBOF1, AKAP9, KCNJ2, NEDD9, CEACAM6, HSD11B2, ALOX5, AQP9, SELENBP1, CALML3, TOB1, TBX2, PGLYRP1, MPO,
CHP1, ABCG2, IKZF1, MUC4, CLEC4A, HLX, PRAME, CRK, WFDC1, PDZD8, MS4A3, CMAHP, IVNS1ABP, CD300A, PIP, IFT38, GPR65, CA12, GALNT1, FBXL5, CRELD2, FKBP4, IL1RN, PITX3, LILRA2,
SAT1, YME1L1, ALCAM, MARCKS, PF4, HDAC9, LPAR6, ERBIN, RGS10, LAPTM4B, H2BC9, MYB, SCGB2A1, EDN1, EIF2S3, CLCA4, DNAAF1, LST1, CHST15, SPAG1, CXCL10, ARHGEF28, SLC15A2, TRIM13, FGL2,
DYNLT1, NME5, BST1, IGSF6, CA4, GALC, GNAQ, ZFP36, VCAM1, PADI4, JCHAIN, CYP4B1, KLK8, ZDHHC11, JAG1, P2RY13, COG7, MMP12, PDP1, TARBP1, PLAUR, TBXA2R, COL11A1, IL2RG, BANK1,
FPR1, DMXL2, H2AC8, CXCL13, DNAJB9, FCGR3B, CCL20, RSL1D1, ATP6V1E1, CDK14, GPSM3, CNPY3, NPL, LDLRAP1, IFT57, CD3D, ADORA2B, POSTN, AKAP12, UBASH3A, PIK3CB, CYTIP, RNASE2, TCF7L2, OGFRL1,
MYCL, SPATS2, THAP12, LYST, RPS6KA5, HCK, SLC6A8, SLPI, SHTN1, TESK1, ALOX5AP, CITED2, FCER1G, HSPA6, CYP1A1, TLR1, PPP1R2, RGCC, EGLN1, LEPROTL1, TSPAN1, EFHC2, NQO2, CLDN8, RCAN1

Link: https://ncbi.nlm.nih.gov/gene/486
